# CPC006 RMGI 6H-BRD-K49371609-0.09

Organism: Homo sapiens
Source: Enrichr library LINCS L1000 Chem Pert
Set type: genes differentially expressed after treatment with a drug or compound
Resource: https://clue.io/

Up-regulated or higher (98):
AAK1, ABHD5, ABI2, AFF1, AGRN, AHCYL2, AKAP13, AKR1C1, ALDOC, ALMS1, ALOX5AP, AMDHD2, AMZ2, APC2, APOC4, APRT, ASGR2, ASMT, ATG12, BBS10, BCAP29, BIN3, BRCA2, CAPN10, CASKIN2,
CBLB, CCDC92, CCL5, CD3G, CD4, CENPN, CIB2, CLOCK, CNOT8, COL1A1, COPZ1, CPNE6, DHRS12, DLEC1, DNTTIP2, DUSP4, EDA, EFCAB11, EHMT1, EIF1AX, ENG, EPAS1, EPB41L3, ERG28, ESR1,
ETF1, FAM184A, GCAT, GGCX, GPRASP3, GREM2, HUNK, ICAM2, IFI44L, INF2, ITCH, ITGA8, ITGB4, KCNK10, LCN2, LHCGR, LRPAP1, LYRM1, MAP4K5, MFSD1, NPRL2, NPRL3, NRSN2, NRTN, PCK2,
PDE4DIP, PNLIPRP1, PNOC, PPP1R9A, PRPF18, PTPN6, PYGL, QKI, RASGRF1, STX1A, TGM2, TMCO1, UBE3C, URI1, WWOX, ZNF329, ZNF783, ZNF79, ZNF821, ZNF862, ZNHIT2, ZNHIT3, ZNHIT6

Down-regulated or lower (69):
ABCG1 ACAA1 ACTL7A AICDA AP1M2 AP2S1 ATP8B4 BGN BMP7 CADM4 CAPZA2 CBFB CBR3 CCHCR1 CENPC CEP131 CHIC2 CHMP6 COL2A1 COPZ2 CORO1A CRBN CREBL2 DKC1 DNAH6
DNAJC1 DOP1A DSG2 EML3 F7 FKBP4 GAA GAPDH GRM1 GTSE1 HAVCR1 HEBP1 HEG1 HLF HLTF HOXD11 L1CAM LRP10 MAPKAPK5-AS1 MLEC MRPL19 NUP188 PKLR PLSCR2 PLSCR4
PPID PRAF2 PRDX6 PRRC2C PSMD2 PTPN13 PTPRK SKIC2 SLC22A1 SLC25A14 SLC29A1 SPAG7 SQOR STAT5B TBPL1 TLCD3A TMEM109 TWF2 ZNF586
